Gene list: Egfr Mek Signature Datasets GSE59765 3
Species: Homo sapiens
Database: Enrichr library RNAseq Automatic GEO Signatures Human
Study: GSE59765
Set type: genes differentially expressed between conditions of a GEO RNA-seq study

Up-regulated or higher (250):
HBEGF, ITGB6, MACC1, TRIM16L, TNFRSF10D, HSD11B2, PLAA, ESR1, DAP3, DCBLD1, RARRES1, IGFBP3, ALDH1A3, OSGIN1, SERPINE1, ZNF185, ARRDC3, RIT1, MSX2, NXPE3, JPT1, ARHGEF37, ANXA2, DHRS3, TJP3,
ID2, KLK8, LOXL2, TXNRD1, STK38L, NT5C2, TALDO1, TGM5, MYH14, SAMD11, SPRR1B, ZNF750, PSMB5, NRIP1, SPTSSB, XDH, LITAF, ME1, XPO1, PINK1, ID1, KRT13, DIO2, HSPB8, CYP1B1,
CD14, NIPAL4, AKR1C2, MALL, SACK1A, CBR1, IVL, CFI, TMPRSS11E, PLS1, ASF1A, PSMC2, KRT81, PLAT, TINCR, SLC16A6, PI3, KLK5, CA12, KPNA7, FBXO32, SKIL, ID3, TNFSF10, OVOL1,
SCEL, TINAGL1, KPNA2, TNFSF9, MGLL, BLVRB, PALMD, THBD, PNLIPRP3, AKR1B10, KRT85, CCNYL1, AP5B1, GDF15, LIPG, NOTCH3, PRRG4, RRM2, ZSCAN31, CHRNB1, PSPH, CALR, GRHL1, UGT1A7, STEAP4,
AKR1B15, KLK10, IGFL1, ITM2B, SEC14L2, EPB41L1, EPCAM, HAS3, JAG1, CYRIA, KLK11, PCDH1, TRMT10A, NEBL, KRT87P, CALU, DSG4, DNAJB4, NFE2L1, CDC42BPG, TAGLN, FTL, AQP3, COL8A1, TUBB2A,
PRDX1, DNMT3B, SERPINB3, HJURP, LRATD1, FYB1, DYNLL1, RBM47, CLCN3, PIR, CPT1A, CTC-518B2.8, ALPP, MAP3K5, RHOBTB3, HES2, ELF3, SLC44A2, STOM, VCP, FERMT2, MLLT11, FUT3, TPST1, GCLM,
TUBA1A, PTGS2, PSMB2, EMP2, BRF2, SULT2B1, HSPA5, SIPA1L2, CCDC80, TIMP3, AKR1C3, GDPD3, GLA, SMAD6, COXFA4L3, MYL9, ENTPD7, CLIP1, S100A9, CTSH, WNT7B, FOXA1, CRABP2, TFAP2C, NCEH1,
ESRP1, ESCO2, NFE2L2, PROM2, CDKN3, KLK7, PSMC3, ADAM19, ZNF274, SLC16A14, KRT7, VSNL1, PANX2, XBP1, CRYBG2, NECTIN4, ALPG, EPGN, ATP8B1, NQO1, BDKRB1, KANK4, EDAR, GPX2, SPINK6,
TUBA4A, RASA4, CA2, SRPX2, PSMD3, SACK1D, SERPINB4, IER3, PSMD2, SLPI, ISLR, PLPP2, ANKRD22, DDAH2, FABP5, TACSTD2, ATF7IP, FSTL1, KRT4, FKBP4, FAM20C, FXYD3, ABHD3, GLTP, RAC2,
MIA2, IGFBP6, A2ML1, B4GALNT1, FOXQ1, BMF, ADAMTS15, BPNT1, CLDN7, ZNF532, BHLHE40, PSMD14, PFN2, CLN8, FABP5P7, KRT80, UNC13D, KLK14, PSMD11, RCSD1, LY6D, DMKN, CYP4F3, GABARAPL1, B4GALT5

Down-regulated or lower (250):
FGF1 NFKB1 EMP3 PLD5 ASS1 THBS3 LYST EGFR TRNP1 GLUL HK2 SLC7A6 SH3PXD2A RIGI KRT5 PDPR FOXO3 SLC27A1 OAS3 ADGRG6 PAPLN JRK DMAC1 NREP TRIM56
TAP1 MACROD1 TNS3 JAG2 C1R SELENOP SAMD5 DLK2 LTF CAV1 AXL ANKRD33B AHNAK CHMP7 RYK OASL PRRC2B PHLDB2 KCTD4 C3 RAB7B CRIM1 SOX12 LDLR EDN1
EGR1 DAPK1 DPY19L4 PEG10 CYBRD1 FDFT1 IFIT2 KCNB1 ACSS2 JPH2 CELSR3 KDR NEDD4L MVD LSS CDK6 INSIG1 IFIT3 TNFRSF21 ENTPD2 ADCY9 RSAD2 NUDT3 PEX11B MAPKAPK2
CCND2 COL17A1 ZBTB16 CAVIN1 APTX PPARGC1B STXBP1 UTRN HEG1 GPNMB ETS2 SDC3 MT1X ALDH7A1 ALDH4A1 RIMOC1 LEPR CEMIP2 ACTG1 SMYD2 CLCN6 TXNIP PDGFC STARD13 SUGCT
DDX60 ALDH6A1 SLIT3 RAPGEF1 KLF9 TMT1A SIRT2 TRIB2 ADH1B PTK2B TGIF2 FLNA IFFO2 ISG15 SPARCL1 HGSNAT AXIN2 BLCAP PLA2R1 DNER DGLUCY ZNFX1 SLC22A23 SCD APBB2
TGFBR3 CDH13 TSC22D3 IFITM1 IFIT1 DOCK4 LDLRAD3 BCL6 DENND3 BNC1 PITPNM3 GLS2 RETSAT TRAM2 IL6R TNS1 MAFB ZBED2 IFI44L SFTPD PRODH ITGA10 DCAKD MET FLOT2
AC007325.2 LANCL1 PRICKLE1 SH3BP4 PDE4DIP ZNF395 KIAA0040 CDK18 ENPP2 RASSF8 LGALSL GPC6 KREMEN1 COL4A6 IAH1 VGLL3 CRTAP DHCR7 STARD5 TBC1D5 TSHZ2 IFI6 FLRT3 SOX6 AHNAK2
PLP2 IGF2BP2 OGFRL1 AMOTL2 GHR KCTD12 GTF3A ETS1 CFB AC025335.1 SLC37A4 MMP7 SLC39A14 ACSS1 BIRC3 ICOSLG TMEM123 VIM SAT1 CTDSP2 SYT7 MARVELD1 MTCL1 ST8SIA1 DST
WDR1 MAT1A ANKRD10 RERG PODXL SMAD3 SDC4 CDK14 PIK3R1 FERMT1 PSAPL1 RP5-862P8.2 AIDA SDCBP EPHB6 MVK NRG1 HTRA1 TPP1 LY6K VNN1 CCND1 CTNNAL1 ARL4C APP
TET3 MAP2K3 PPL IFI44 MAP1B KCNIP3 SLC7A1 UBE2Z ABC13-47488600E17.1 TIMM10B F2R KLF6 MYH9 OAS2 SULF2 SEC14L1 ERGIC1 CPA4 ABCA6 LPIN1 COL6A1 VCL LIX1L PRSS23 IDI1
